CPC009 HEPG2 6H-BRD-K76951091-10.0
Homo sapiens, Enrichr library LINCS L1000 Chem Pert

Set type: genes differentially expressed after treatment with a drug or compound
Resource: https://clue.io/

Up-regulated or higher (49):
- ALDH3A2 (aldehyde dehydrogenase 3 family member A2)
- SLC14A2 (solute carrier family 14 member 2)
- EPOR (erythropoietin receptor)
- NR2E3 (nuclear receptor subfamily 2 group E member 3)
- AQP1 (aquaporin 1 (Colton blood group))
- CLEC1B (C-type lectin domain family 1 member B)
- DKFZP434A062 (uncharacterized LOC26102)
- PPP1R7 (protein phosphatase 1 regulatory subunit 7)
- GJB3 (gap junction protein beta 3)
- IRS4 (insulin receptor substrate 4)
- ALDH9A1 (aldehyde dehydrogenase 9 family member A1)
- KCND3 (potassium voltage-gated channel subfamily D member 3)
- FAM149B1 (family with sequence similarity 149 member B1)
- PVR (PVR cell adhesion molecule)
- DTNA (dystrobrevin alpha)
- RGS9 (regulator of G protein signaling 9)
- DICER1 (dicer 1, ribonuclease III)
- KDM3A (lysine demethylase 3A)
- FTSJ1 (FtsJ RNA 2'-O-methyltransferase 1)
- TOX (thymocyte selection associated high mobility group box)
- CYP2E1 (cytochrome P450 family 2 subfamily E member 1)
- POLD4 (DNA polymerase delta 4, accessory subunit)
- CCZ1 (CCZ1 vacuolar protein trafficking and biogenesis associated)
- ARHGAP26 (Rho GTPase activating protein 26)
- KDELR2 (KDEL endoplasmic reticulum protein retention receptor 2)
- DSP (desmoplakin)
- ALDOA (aldolase, fructose-bisphosphate A)
- TAX1BP1 (Tax1 binding protein 1)
- ATP6V0A1 (ATPase H+ transporting V0 subunit a1)
- ETAA1 (ETAA1 activator of ATR kinase)
- KBTBD11 (kelch repeat and BTB domain containing 11)
- AUP1 (AUP1 lipid droplet regulating VLDL assembly factor)
- IMPDH1 (inosine monophosphate dehydrogenase 1)
- PARD3 (par-3 family cell polarity regulator)
- KLHL9 (kelch like family member 9)
- LMX1B (LIM homeobox transcription factor 1 beta)
- IQCH (IQ motif containing H)
- ATP2A3 (ATPase sarcoplasmic/endoplasmic reticulum Ca2+ transporting 3)
- NRIP3 (nuclear receptor interacting protein 3)
- FGFR4 (fibroblast growth factor receptor 4)
- IL27RA (interleukin 27 receptor subunit alpha)
- KNG1 (kininogen 1)
- PROM1 (prominin 1)
- PRPF18 (pre-mRNA processing factor 18)
- DDX28 (DEAD-box helicase 28)
- HAVCR1 (hepatitis A virus cellular receptor 1)
- CYP51A1 (cytochrome P450 family 51 subfamily A member 1)
- RBL2 (RB transcriptional corepressor like 2)
- NPHP4 (nephrocystin 4)

Down-regulated or lower (36):
RAB27A, CDK6, GATD3, DUOX2, HRH3, ARPP19, UTP25, GPAA1, GSTZ1, ATXN7L1, HRK, BCL7A, BLOC1S1, SOX11, BLNK, ATG9A, PKLR, DSCR4, ANKRA2, CD84, EP400, CUL9, CENPS, DHRS2, GATA3,
CIB2, ARHGAP25, COPS8, FOXG1, AGL, EPCIP, FBXL6, GFUS, HNRNPH2, CHRNB1, CPS1-IT1
